Hnrnpk (DataSet_11_342)
Mus musculus, KnockTF

Method: differential expression after knockdown or knockout of a transcription factor or cofactor; direction is not given

Most changed genes, in the source's order (500):
Guca2a, Tdpoz3, Zscan4e, Timd2, Zfp352, Zscan4b, Tdpoz4, Tdpoz1, Gm8221, Ccl3, Pramel52-ps, Vnn1, Alyreffm10, H2-M10.4, Zscan4c, Cfhr2, Ankrd22, Zscan4d, Or6c217, Zscan4f, Msantd5f1, Elane, Gapdhs, Trim43a, Ankk1,
Or1e1c, Cartpt, Krtap4-13, AU021092, Sp110, Bhmt, Ctag2, Ubtfl1, Iqcf1, Or5au1, Rbp2, Or14c40, Trim43b, Grm1, Colec11, Krt15, Ccl9, Mgat4c, Sp140l2, Nkx2-2, Chrm3, Cst9, Cabp5, Gm13040, Glra1,
Tmprss11e, Tecrl, Gm13057, Cpn2, Tacr3, Hmx2, Krtap4-26, Msantd5f6, Dcc, Dcpp1, Grm5, Clec10a, Il16, Msmp, Rai2, Dkk1, Spz1, Abcb5, Ankrd53, Mr1, Cd300ld, Slc6a12, Ces2e, 2610203C22Rik, Gata6,
Fbp1, Rnf183, Tmco5b, Gm13043, Pramel3a, Trpc6, Ces2g, Or2t47, Mdga2, Serpinb1b, Gm14430, Mgam, Nkx2-9, Clec2g, Arg2, Arl9, Aqp8, Cabp2, Galntl6, Inpp4b, Matn1, Prss34, Or10ad1, Ntng1, Cfb,
Cd163, Meig1, Kcnj15, Or7e178, Slco2b1, Hsd17b2, Lhx9, Hoxc11, Grin3a, Cpa1, Krt36, Tll2, Fut1, Tssk5, BC024139, Gypa, Bmp15, Csf2rb2, Hhla1, Pdzrn4, Slc35f4, 4930431F12Rik, Ctf2, Klhl38, Kif12,
Ces2f, Syt8, Apol10b, Cyp4a12b, Kcnk2, Ccl1, Or2t48, Fscn2, Wnt10b, Abca14, Agtr1b, BC053393, Gm10190, Nat3, Usp9y, Mep1a, Foxf2, Ndp, H2-Ob, Gck, Msantd5f9, Vmn2r25, Chit1, Fli1, Adra1b,
Gpr87, Nkx3-2, Pik3c2g, Tmem132c, Zfp641, Gprin3, Fezf2, Osgin1, Gnb3, Cxcl17, Kcnk16, Clec12a, Sp140, Runx2, Ano2, Trpv5, Fxyd4, Magea10, Alcam, Dlx5, Dux, Cldn15, Clec4a3, Slc5a8, Pamr1,
Sult1a1, Gm5878, Casp14, Stc1, Col20a1, Ccnb3, Klra2, Muc19, 1700018F24Rik, Tinagl1, Foxb2, Sftpb, Sds, 3110082J24Rik, C4b, Nxnl1, Pde7b, Aldh8a1, Svop, Klra4, S100g, Lrrc69, Rgn, Or52b2, Rorc,
Serpina1e, Qrfp, Tssk4, Or14j8, Gabra1, 1700061I17Rik, Krt40, C130050O18Rik, Tspo2, Foxa1, Cacng1, Tlx2, Tnnt3, Taf7l, Rpe65, Alpk2, Gata3, Gsdmc4, Klrb1a, Plac8l1, Vmn2r87, Adcy10, Grid2, Rgs5, Prlhr,
Sp140l1, Samsn1, Tmed11, A430093F15Rik, Duxf4, Dynlrb2, Prr23a4, Rarres2, Hoxa11, Tmem140, Trpv1, Cd209d, Hpx, Krt5, Tcl1b1, Hoxc10, Rd3, Gpr25, Nrxn3, Tas1r2, Cib3, Samd5, Snai1, Slfn9, Tnfsf18,
Cryab, Bgn, Chrna3, Magea5, Dnm3, Ern2, Kcnj5, Ano5, Pfn3, Cyp2c67, Slfnl1, Ddit3, Scgb1c1, 1700029F12Rik, Actrt2, Pramel6, Myh1, Wfdc15a, Smgc, Clca2, Proz, Vstm2l, Gsdma3, Sypl2, Tff2,
Gpr55, Lyg1, Sit1, Hoxd10, Fcrl2, 1700012B07Rik, Lmx1a, Epsti1, Spinkl, Rdh16, Slc25a31, Plk2, Th, Dsc3, Aldh1a1, Cnih3, Gpr179, Or10ad1c, Cdcp2, Aqp2, Hoxa5, Pde6h, Reg1, Nrn1, H2-M10.1,
Krtap4-20, Il12b, Abra, Ifitm6, Glp2r, Tbx5, Ccr7, Angpt1, Adcy8, Ttc39d, Allc, Dpp10, Doc2b, Cyp2c65, Cckar, Sp9, Dnase1, Sag, Hoxd12, Htra3, Gm614, Gm10373, Qrich2, Tshr, Ecm2,
Akr1c14, Hspb7, Slc10a4, Dao, Mlycd, Gpr83, Slc4a10, Sack1c, 2510009E07Rik, Paqr6, Pyroxd2, Klra17, Plek, Or4c11, Wnt6, Drd3, Klrg1, Apol7e, Lgals4, Hbb-y, Gria1, Slc14a2, Mageb18, Pax3, Vgll3,
Igf2, Emilin3, Tbx4, Cmya5, Siglecl2, Kmo, Foxa2, Ccr1l1, Phlda1, Evx1, Gm15093, Tbx15, Matn3, Atoh7, Asb12, Tarm1, Avpr1b, Fam124b, H2-Q7, Agtr1a, Hoxb9, Otoa, Slc2a9, Fas, Prok2,
Dnaaf11, Arg1, Fbxo43, Smc1b, C6, Itgam, Fev, Sftpc, Pcdhb11, Jph4, Gm5420, Aqp3, Gm3500, Tbx20, Ccdc121, Acsm3, Vmn2r3, Clec4e, 1700013G24Rik, Cfi, Cbln4, Ptf1a, Ghrh, Fgf10, Gpihbp1,
S1pr1, Klra1, Dlx1, C1ql1, Apol7b, Sgcd, Ccdc87, Ucma, Clec4g, Nlrp4e, Ltb4r2, Ltb4r1, Kctd4, Krt24, Cdh5, Kcnj11, Tnn, Lgals12, Tbxas1, Ctrl, Sctr, Fxyd3, Ifit1, Cxcl1, Cryba1,
Tie1, Il22, Fgf7, Cacna1e, Pros1, Nr4a3, Fstl5, Trpc1, Cidea, Tmem232, Islr, Ptges, Adig, A530016L24Rik, Cbln2, Lrrc37, Skint8, Fbp2, Anxa8, Gabrg3, H2-Q10, Klhdc7a, Trpm1, Klk15, Gpm6b,
I830077J02Rik, Adamts19, Trp73, Mfsd2b, Atp6v1g3, Pdk1, Slpi, Ano3, Hamp, Gbp7, Gad2, Adprhl1, 1700003E16Rik, Mchr1, Tmprss11f, Serpina3i, Cntnap1, Tnfrsf17, Trat1, Coro6, Saa1, 4933427E11Rik, Nckap5, Anks1b, Slc22a13,
Ntm, 4930426L09Rik, Csmd1, Ptprt, Lingo3, Paqr5, Cyp2a4, Mxra7, Or9a4, Ckm, Sfrp4, Chl1, Tmem45b, Impg1, Htr1a, Gpx5, Pde6b, Lgals3, Wls, Trim30d, Lsp1, Tnp2, Atp4a, Myocd, Calcb
